Set: Genes Changed In Striatal Cholinergic Interneurons Of HdhQ170 Vs HdhQ20 PMID32681824
Species: Homo sapiens
Database: Enrichr library HDSigDB Human 2021
Study: PMID:32681824
Set type: gene signatures collected for Huntington's disease research
Resource: https://www.hdinhd.org/

Genes (1279):
AAMP, ABCC1, ABL2, ACAP2, ACOT13, ACTN2, ACTR1B, ACVR1C, ADAM12, ADAM17, ADAM22, ADAMTS2, ADAMTS3, ADCY5, ADGRL2, ADGRL3, ADORA2A, AEBP2, AFAP1, AFDN, AFF1, AFF4, AGO1, AGO2, AGO3,
AHCTF1, AHI1, AHNAK, AKAP5, AKAP6, AKAP9, AKR1A1, AKR1B1, ALDOA, ALKBH6, ANGEL2, ANK2, ANK3, ANKHD1, ANKHD1-EIF4EBP3, ANKRD11, ANKRD12, ANKRD17, ANKRD26, ANKRD28, ANKRD33B, ANKRD63, ANKS1B, ANO3, AP1G1,
AP3D1, AP4S1, APC, ARC, ARF1, ARFIP2, ARG2, ARHGAP21, ARHGAP32, ARHGDIA, ARHGEF12, ARID1A, ARID1B, ARID2, ARID3B, ARID4B, ARID5B, ARK2C, ARL5B, ARL8A, ARPC4, ARPP19, ARPP21, ARRDC3, ASB8,
ASH1L, ASXL2, ATAD2B, ATF6, ATF7, ATF7IP, ATG7, ATL2, ATL3, ATP2B1, ATP2B2, ATP5F1B, ATP5F1D, ATP5PO, ATP6V0D1, ATP6V1G2, ATP8B2, ATRN, ATXN1, ATXN1L, ATXN7, AURKAIP1, AUTS2, AZI2, B2M,
B3GALT1, BACH2, BAHCC1, BAIAP2, BANF1, BAZ1A, BAZ2B, BBIP1, BBLN, BCL11A, BCL11B, BCL2, BCL9L, BCOR, BCR, BDP1, BICRAL, BLOC1S1, BMP2K, BRAF, BRD10, BRD4, BRI3BP, BRWD3, BSCL2,
BSN, BTBD2, BTBD7, C1QBP, C8orf44-SGK3, CA2, CACNA1E, CACNA2D1, CACNB2, CACNB4, CACNG4, CACYBP, CADM2, CALM2, CALM3, CAMK4, CAMKK2, CAMKV, CAMSAP1, CAPNS1, CAPNS2, CAPZA2, CAPZB, CARHSP1, CBX5,
CCDC66, CCDC88A, CCDC88C, CCDC92, CCND2, CCNG1, CCNG2, CCNJ, CCNT1, CCNT2, CCNYL1, CCNYL2, CCNYL3, CCSER2, CD81, CDH11, CDK13, CDK16, CDK19, CDK4, CDK7, CDK8, CDKL5, CDR1, CECR2,
CELF1, CELF2, CELF5, CELSR3, CEND1, CEP162, CEP290, CEP295, CEP350, CEP85L, CFDP1, CFL1, CFL2, CHD1, CHD2, CHD7, CHD9, CHIC1, CHRM1, CHRNA4, CHST15, CHSY1, CHSY3, CHTOP, CLASP1,
CLIP1, CLOCK, CLSPN, CMTM6, CMYA5, CNBP, CNIH2, CNKSR2, CNOT6, CNOT6L, CNOT7, CNR1, COCH, COMMD6, COPS6, COPS7A, COQ5, COX5A, COX8A, CPEB4, CRACDL, CREB1, CREBBP, CREBRF, CRIPT,
CRTC3, CRYBG3, CRYM, CSMD1, CSMD3, CSNK1G1, CSPP1, CSRNP3, CTDSP2, CTDSPL, CTTNBP2, CTTNBP2NL, CTXN1, CX3CL1, CYB5A, CYC1, CYLD, DAB1, DACH1, DAD1, DCLK1, DCLK3, DCP1A, DCP2, DCTN5,
DCX, DDIT4, DDIT4L, DDN, DDX39B, DDX3X, DDX3Y, DDX6, DENND11, DENND1B, DENND4C, DESI1, DESI2, DGKH, DGKI, DIAPH1, DIAPH2, DICER1, DIP2B, DISP1, DLG1, DLGAP2, DMD, DMKN, DMWD,
DNAAF19, DNAJB14, DNAL1, DNM2, DNM3, DNMT3A, DNPEP, DOCK3, DOCK4, DOP1B, DOT1L, DRD1, DSTN, DTX3, DUS3L, DUSP11, DUSP14, DUSP18, DYNLRB1, DYRK2, EDF1, EEF1G, EEF2, EEF2KMT, EGR1,
EGR2, EGR3, EID1, EIF3G, EIF4A1, EIF4A2, EIF4H, EIF5, EIF5A, EIF5AL1, ELAPOR1, ELF2, ELK4, ELMO1, ELOVL2, EMC4, EML4, EML5, ENAH, ENPP4, ENTPD1, EP300, EPC1, EPHA4, EPHA7,
ERBIN, ERC2, ERF, ERGIC3, ETNK1, ETV5, EWSR1, EXPH5, EZH2, FA2H, FAM135B, FAM156A, FAM156B, FAM184A, FAM184B, FAM241A, FAM53B, FAM76B, FAM78A, FAM86B1, FAM86B2, FAM8A1, FAT3, FBRS, FBXO32,
FCHO2, FDX2, FEM1B, FERMT2, FGD6, FGF13, FHL1, FILIP1, FKBP1A, FKBP1C, FKBP3, FKBP8, FLAD1, FLNB, FLRT2, FNBP1L, FNDC3B, FNIP1, FNIP2, FOSL2, FOXK1, FOXK2, FOXN2, FOXO1, FOXO3,
FOXP1, FOXP2, FRMD4B, FRMD6, FRYL, FTH1, FUS, FUT9, G2E3, GABARAP, GABPB2, GABRB1, GALNT7, GAPDH, GAREM1, GARRE1, GAS7, GATM, GCNT4, GDAP2, GDE1, GDI1, GDI2, GET3, GID4,
GLG1, GLI2, GLI3, GNA11, GNG3, GNG5, GNG5B, GOLGB1, GOLPH3, GPD1, GPI, GPM6B, GPR146, GPR6, GPR63, GPR88, GPRIN3, GRIA2, GRIN2A, GRIN2B, GRM3, GRM4, GRM5, GSE1, GSK3A,
GSK3B, GTF2A2, GUCY1A2, GXYLT1, H2AZ1, HAP1, HARS1, HDAC11, HDAC4, HECW2, HELZ, HES5, HEY1, HIC2, HIF1AN, HIF3A, HIGD2A, HIGD2B, HIP1, HIPK1, HIPK2, HIPK3, HIPK4, HIVEP2, HIVEP3,
HLF, HNRNPAB, HOMER1, HOOK1, HOOK3, HP1BP3, HPCA, HPRT1, HRK, HSBP1, HTR1B, HTR2A, HUWE1, IBTK, ID3, IDH3B, IGSF9B, IL1RAP, IL33, IL6ST, INF2, INHBA, INKA2, INO80D, INPP5K,
IPO13, IQGAP2, ITCH, ITGA6, ITPKA, ITPR1, ITSN2, JADE1, JADE2, JARID2, JCAD, JMJD1C, JPH1, KALRN, KANK1, KAT6A, KAT6B, KATNBL1, KBTBD11, KBTBD2, KBTBD8, KCNA1, KCNA4, KCNB1, KCNH1,
KCNH7, KCNIP2, KCNIP3, KCNJ10, KCNJ2, KCNJ4, KCNQ5, KCNV1, KCTD1, KDM3A, KDM3B, KDM5A, KDM6A, KDM6B, KDM7A, KHDC4, KIAA0232, KIAA1549L, KIF26B, KIF27, KLC2, KLF13, KLF3, KLF7, KLF9,
KLHDC2, KLHL2, KLHL24, KLHL34, KLHL42, KMT2A, KMT2C, KMT2D, KMT2E, KMT5B, KRT9, KSR2, KTN1, KY, LAMC1, LAMTOR5, LATS1, LCOR, LDHA, LIMCH1, LIN28B, LIN54, LINGO3, LIX1, LMO7,
LNPEP, LPGAT1, LRBA, LRP1B, LRP6, LRRC7, LRRC8B, LRRK2, LRRTM1, LRRTM2, LSM1, LSM14B, LUZP1, LYST, LZTR1, LZTS1, LZTS3, MACF1, MAGOH, MALAT1, MALSU1, MAML1, MAN1A1, MAP2K1, MAP3K1,
MAP3K2, MAP3K3, MAP6D1, MAPK1IP1L, MAPK3, MAPK6, MAPRE1, MAPRE3, MARCHF6, MARCKS, MARF1, MAST3, MAT2A, MBD5, MBD6, MBNL1, MBNL2, MBP, MCF2L, MDH1, MDN1, MED13, MED13L, MED21, MED30,
MEF2A, MEG3, MEG8, MEIS2, MEIS3, MEIS3P1, MEIS3P2, MEX3B, MFAP3, MFF, MGA, MIB1, MICAL3, MIDEAS, MIER3, MKLN1, MLF2, MLIP, MLLT10, MLLT3, MMP16, MN1, MNT, MORN4, MOSPD3,
MPHOSPH9, MPPED1, MPRIP, MRPL30, MRPL4, MRTFB, MT-ND5, MTCL1, MTF1, MTF2, MTMR10, MTMR12, MTX2, MXD1, MXI1, MYCBP2, MYL12A, MYL12B, MYT1L, N4BP1, NABP2, NAPA, NAV1, NAV2, NAV3,
NBDY, NCOA1, NCOA2, NCOA3, NCOA6, NCOR1, NCOR2, NDFIP1, NDN, NDRG3, NDRG4, NDUFB10, NDUFB8, NDUFS4, NDUFS7, NDUFS8, NECAB1, NEDD4L, NEFM, NETO2, NFAT5, NFATC3, NFIA, NFIC, NGEF,
NHSL2, NIN, NIPBL, NISCH, NKTR, NLGN1, NOL8, NORAD, NPAS2, NPM1, NPTX1, NR1H2, NR3C1, NR4A1, NR4A2, NR4A3, NR6A1, NRAS, NRCAM, NRIP1, NRP1, NRXN3, NSD1, NSMF, NT5M,
NTRK2, NUDT3, NUFIP2, NUP153, NUP50, NUP98, OAZ1, OLA1, ONECUT1, ONECUT2, OPA1, OSBPL8, OTUB1, OTUD4, OXSR1, P4HA1, PABPC1, PABPC3, PACRG, PAG1, PAICS, PAIP2, PANK3, PAPOLA, PARD3,
PBX1, PCF11, PCGF3, PCLO, PCNA, PCNX1, PCSK1N, PDE10A, PDE4DIP, PDE6D, PDE7B, PDE8A, PDE8B, PDHB, PDPK1, PDPK2P, PDS5B, PDZD11, PDZD2, PEA15, PEAK1, PEG10, PEG3, PELI2, PENK,
PER2, PER3, PFN1, PHC3, PHF12, PHF3, PHIP, PHLDB1, PHLDB2, PIAS1, PIGC, PIGM, PIK3C2A, PIK3C2B, PIK3CA, PIK3R1, PKD1, PKM, PKN2, PKP4, PLAG1, PLAGL2, PLCB1, PLCL2, PLEC,
PLEKHA5, PLEKHA6, PLEKHM3, PLK2, PLK5, PLP1, PNKD, PNO1, PNRC2, POU2F1, POU2F2, POU3F1, POU3F4, PPARGC1A, PPARGC1B, PPIA, PPM1G, PPP1R16B, PPP1R1B, PPP1R3D, PPP1R7, PPP1R9A, PPP2CB, PPP2R1A, PPP2R2B,
PPP2R5B, PPP3CA, PPP4R3A, PPTC7, PRDX1, PRDX2, PRELID1, PRKAA2, PRKACA, PRKAR1B, PRKCB, PRKCE, PRKD1, PRKX, PRKY, PROSER1, PROX1, PRPF40A, PRPF8, PRR12, PRR14L, PRRC2C, PSD3, PSMB2, PSMB5,
PSMB6, PSME1, PTBP3, PTCD2, PTCH1, PTGES3, PTOV1, PTPN1, PTPN12, PTPN4, PTPN7, PTPRD, PTTG1IP, PUM1, PUM2, PURA, PURB, PUS10, PWWP2A, PXDN, QKI, QSER1, RAB11A, RAB11B, RAB12,
RAB2A, RAB3A, RAB3C, RAB3D, RAB5B, RAB5C, RAB6A, RAB6C, RAB6D, RAI1, RALGDS, RAMP1, RAN, RANBP1, RANBP2, RAPGEF1, RAPGEF2, RARB, RARG, RASAL2, RASGEF1A, RASGRP1, RAVER2, RBBP6, RBBP7,
RBM27, RBM3, RBPJ, RC3H1, RC3H2, RCOR1, REEP3, REV1, REV3L, REXO2, RFX1, RFX2, RFX3, RFX7, RGS17, RGS4, RGS7BP, RGS8, RGS9, RHBDL3, RHOBTB2, RIC1, RIC8B, RICTOR, RIN1,
RIT2, RMND5A, RNF10, RNF111, RNF144A, RNF150, RNF169, RNF19A, RNF220, RO60, ROBO2, ROR1, RORA, RPL18A, RPL4, RPPH1, RPS6KA5, RREB1, RSF1, RTL8A, RTL8B, RTL8C, RTN4RL1, RYK, RYR1,
RYR2, RYR3, S100PBP, SACS, SALL1, SAMTOR, SBF2, SBNO1, SCAI, SCMH1, SCN4B, SCN8A, SCRT2, SCUBE3, SDCBP, SDCCAG8, SDHA, SDR39U1, SEC14L1, SEC24B, SECISBP2L, SEL1L, SELENOM, SELENOW, SEMA6D,
SERINC5, SESN3, SESTD1, SETBP1, SETD1B, SETD2, SETD7, SFXN3, SGK3, SH3BP1, SH3GLB1, SH3PXD2A, SH3RF2, SHANK3, SHISA7, SHPRH, SIK3, SIN3A, SIPA1L1, SIRT2, SIRT3, SKI, SKIL, SKP2, SLC16A2,
SLC1A2, SLC22A23, SLC24A2, SLC24A4, SLC25A23, SLC25A3, SLC25A37, SLC25A4, SLC25A51, SLC25A52, SLC30A3, SLC38A2, SLC4A4, SLC6A1, SLC71A1, SLC7A11, SLF2, SLITRK2, SLK, SLMAP, SMAD3, SMAD5, SMAP2, SMARCA2, SMARCC1,
SMC3, SMG1, SMG7, SMIM8, SMUG1, SNAP47, SNAPC2, SNCAIP, SNRNP40, SNRPN, SNTB2, SNURF, SNX12, SOCS5, SOCS6, SOCS7, SOD1, SORBS1, SORBS2, SORCS1, SORL1, SOS1, SOX1-OT, SOX6, SOX8,
SP1, SP4, SPATA13, SPATA2L, SPECC1, SPECC1L, SPEN, SPIRE1, SPOP, SPRED1, SPRY2, SPTAN1, SPTB, SPTBN1, SPTBN2, SRA1, SRGAP1, SRGAP2, SRGAP3, SRM, SSR3, STARD13, STARD5, STC1, STK25,
STK38, STK40, STOX2, STRBP, STRN, STUM, STX12, SUPT6H, SVIL, SYNCRIP, SYNE1, SYNGR3, SYNPO, SYNPO2, SYT2, SYT6, SYTL5, SZRD1, TAB2, TACC1, TAF4, TAF9B, TANC2, TAOK1, TAPT1,
TASOR2, TBC1D14, TBC1D30, TBCEL, TCF12, TCF25, TCF4, TCF7, TCP1, TDRP, TEAD1, TECR, TEF, TENM3, TENM4, TENT2, TET1, TET2, TET3, TFDP2, TGDS, THRB, THSD7A, TIAM2, TJP1,
TLE5, TLK1, TMEM121B, TMEM126A, TMEM167B, TMEM178B, TMEM245, TMEM44, TMEM53, TMOD1, TMOD2, TMSB10, TNIK, TNKS2, TNNT2, TNR, TNRC18, TNRC6A, TNRC6B, TNRC6C, TNS1, TOB1, TOGARAM1, TONSL, TP53INP1,
TP53INP2, TPGS1, TPPP3, TPR, TPRG1L, TRAF3, TRAF6, TRAK2, TRANK1, TRAPPC1, TRAPPC3, TRERF1, TRIB3, TRIM25, TRIM32, TRIM9, TRIO, TRIP11, TRNP1, TRPC4AP, TRPS1, TSC2, TSHZ1, TSNAX, TSPOAP1,
TTC39B, TTC7B, TTLL4, TTYH1, TTYH3, TUBB2A, TUBB2B, TULP4, TUNAR, TUT4, UBA1, UBE2B, UBE2D2, UBE2D3, UBE2Q1, UBE2R2, UBL7, UBN2, UBQLN1, UBR3, UBR4, UBR5, UBXN2B, UBXN6, UBXN7,
UCK2, UHMK1, ULK2, UNC13C, UNC5C, UNC79, UPF2, UQCR10, UQCRC1, UQCRC2, USF3, USP14, USP2, USP28, USP31, USP42, USP53, UTRN, UTY, VAMP2, VAMP3, VBP1, VCAN, VDAC1, VDAC3,
VEGFA, VEGFB, VLDLR, VPS13B, WASF2, WBP1L, WDR35, WDR45, WDR7, WDR83OS, WIPF3, WNT7A, WWC1, XKR6, XPR1, XRN1, YBX3, YEATS2, YLPM1, YOD1, YPEL2, YTHDF3, YWHAG, YWHAQ, ZBTB10,
ZBTB18, ZBTB20, ZBTB34, ZBTB37, ZBTB38, ZBTB41, ZBTB43, ZBTB44, ZBTB5, ZBTB7A, ZC3H12B, ZC3H12C, ZC3H13, ZC3HAV1L, ZCCHC14, ZDHHC17, ZDHHC21, ZEB2, ZFHX2, ZFHX3, ZFHX4, ZFP36, ZFP36L2, ZHX3, ZKSCAN8,
ZMIZ1, ZMYND11, ZNF106, ZNF148, ZNF180, ZNF236, ZNF267, ZNF280B, ZNF281, ZNF292, ZNF362, ZNF451, ZNF462, ZNF516, ZNF532, ZNF609, ZNF638, ZNF644, ZNF652, ZNF704, ZNF804A, ZNF831, ZNF836, ZNF841, ZNRF3,
ZSCAN22, ZSWIM5, ZSWIM6, ZWINT
